# CPC006 WSUDLCL2 6H-ku 0060648 trihydrochloride-10.0

Organism: Homo sapiens
Source: Enrichr library LINCS L1000 Chem Pert
Set type: genes differentially expressed after treatment with a drug or compound
Resource: https://clue.io/

Up-regulated or higher (58):
- AAK1 (AP2 associated kinase 1)
- ABCF2 (ATP binding cassette subfamily F member 2)
- ABR (ABR activator of RhoGEF and GTPase)
- AGL (amylo-alpha-1,6-glucosidase and 4-alpha-glucanotransferase)
- ALDH3B1 (aldehyde dehydrogenase 3 family member B1)
- ANK1 (ankyrin 1)
- APBB2 (amyloid beta precursor protein binding family B member 2)
- ARID5B (AT-rich interaction domain 5B)
- ATP4B (ATPase H+/K+ transporting subunit beta)
- BIRC2 (baculoviral IAP repeat containing 2)
- BRD3OS (BRD3 opposite strand)
- BTF3P11 (basic transcription factor 3 pseudogene 11)
- C5 (complement C5)
- CALU (calumenin)
- CAPN10 (calpain 10)
- CAST (calpastatin)
- CCDC59 (coiled-coil domain containing 59)
- CCND2 (cyclin D2)
- CFH (complement factor H)
- CHCHD7 (coiled-coil-helix-coiled-coil-helix domain containing 7)
- CHN1 (chimerin 1)
- COPS7B (COP9 signalosome subunit 7B)
- CUL9 (cullin 9)
- CYP2E1 (cytochrome P450 family 2 subfamily E member 1)
- DAPK1 (death associated protein kinase 1)
- DECR2 (2,4-dienoyl-CoA reductase 2)
- DENR (density regulated re-initiation and release factor)
- EDRF1 (erythroid differentiation regulatory factor 1)
- EEF1D (eukaryotic translation elongation factor 1 delta)
- EPHA3 (EPH receptor A3)
- FTSJ1 (FtsJ RNA 2'-O-methyltransferase 1)
- GABBR1 (gamma-aminobutyric acid type B receptor subunit 1)
- GCLC (glutamate-cysteine ligase catalytic subunit)
- GOLGB1 (golgin B1)
- HIGD1B (HIG1 hypoxia inducible domain family member 1B)
- IDUA (alpha-L-iduronidase)
- IER3 (immediate early response 3)
- IFNA2 (interferon alpha 2)
- IMPDH1 (inosine monophosphate dehydrogenase 1)
- ISYNA1 (inositol-3-phosphate synthase 1)
- KCNK1 (potassium two pore domain channel subfamily K member 1)
- KLF9 (KLF transcription factor 9)
- MEAK7 (MTOR associated protein MEAK7)
- NCKAP1 (NCK associated protein 1)
- NOX4 (NADPH oxidase 4)
- NPRL3 (NPR3 like, GATOR1 complex subunit)
- NPY4R (neuropeptide Y receptor Y4)
- NRG1 (neuregulin 1)
- ODAD2 (outer dynein arm docking complex subunit 2)
- OXA1L (OXA1L mitochondrial inner membrane insertase)
- PPIA (peptidylprolyl isomerase A)
- PPP6R1 (protein phosphatase 6 regulatory subunit 1)
- PRCP (prolylcarboxypeptidase)
- PTGES (prostaglandin E synthase)
- RERGL (RERG like)
- TMEM158 (transmembrane protein 158)
- UCP3 (uncoupling protein 3)
- ZNF430 (zinc finger protein 430)

Down-regulated or lower (93):
DYRK1B ITPK1 TALDO1 LPGAT1 CAPRIN2 FPGT CARS2 CD59 YWHAE BSPRY BCL2L10 IL15 ARTN NQO2 OPLAH ADK PAK6 ATP2B2 ARHGEF7 ADAMTS2 CYLC1 ADRA1A AJAP1 HCN2 IMPG2
ARID5A H2AC16 PPP1R12B SATB1 ATXN7L1 CD24 ATP2C1 TLE6 UBE3C PFKL GDI2 GAPDH TIMM9 DPP6 EFCAB14 IGF2R PCM1 AHNAK APOOL MSX1 LDB3 KRT84 DOC2B CABIN1 MAPKAPK2
CYB561D2 TANC2 HSPH1 MYO10 CSTF1 ACOT7 DLX5 ZNF443 APBB2 CDK17 RAP2C KLRC3 PIK3C3 FUT9 CYP3A43 KAZN PPP1R13L DIPK2B JAKMIP2 KCNJ5 CDC42EP2 GATA3 PPP1R14B HDAC6 WSB2
GPATCH1 HOXA11 COASY CROCC RPAP1 DDX6 RIGI DAG1 CEP290 KCNK15 RNMT CORIN PIH1D1 CLCNKB WNT7A GART AOAH B4GALT1
